# Ciprofloxacin-72 mg/kg in Corn Oil-Rat-Liver-1d

Organism: Rattus norvegicus
Source: Enrichr library DrugMatrix
Set type: genes differentially expressed in rat or human cells and tissues after a compound
Resource: https://ntp.niehs.nih.gov/drugmatrix/

Up-regulated or higher (315):
Fabp2, Orm1, Echdc1, Cyp17a1, Epcam, Ier2, Id2, Rack1, Mgst1, Slc19a2, Rpl39, Fth1, Wbp1l, C1qa, Shfl, Hibadh, Amfr, Apoa1, Gstp1, Apcs, Spp2, Tsku, Stard10, Atf3, Vtn,
Gch1, Tarbp2, Ndufv2, Slc6a13, Rnf130, Masp2, Itih4, Yars1, Sod1, Rida, Etfb, Cyp2c11, Alas2, Id3, Cfl1, Asgr1, Slc16a1, Cyp51, Emc3, Clic2, Trim28, Park7, Plg, Alad, Rps19,
Acaa2, Irf7, Smpd1, A2m, Rpl23, Rnf139, Dio1, As3mt, Slc25a25, Rab11a, Slc22a1, Nob1, Timm8a1, Slc66a2, Rnaset2, Ankrd13c, Ebp, Hmgcs1, Col18a1, Popdc2, Psmd6, Ywhah, Adh4, Urah, RGD1565157,
C3, C1qb, Rpl18, Sparc, Psma2, Cyp2e1, Cyb5a, Serpina3c, Dcxr, Fos, Fgb, Prdx4, Clta, Capn6, Inpp5d, Ppp1ca, Prph, Mrpl27, Mrps28, SULT1C1, Junb, Hp, Osgin1, Zfp36l1, Nipsnap3a,
Psmb7, Snrnp25, Man1a1, Tmem205, Ctsc, Jun, Wsb2, Ndufs7, G0s2, Rarres2, Ugt2b15, Cideb, Cfi, Ccs, Tram1, Decr1, Rps20, Ppp1r3c, Glyatl2, Hpn, Proc, Mtr, Acp3, Mst1, Selenbp1,
Tff3, Arf4, Snrpb, Acta2, Ppdpf, Ndufb10, Anpep, Lrpprc, Grhpr, Fmo5, Ces1e, Mbl1, Arg1, Echs1, Myh9, Fbxo9, Wbp2, Asgr2, Depp1, Mpc1, Serpina7, Gjb1, Cdc42, C9, Guk1,
Echdc2, Ctsh, Pcbp1, Cth, Ccl6, Psmc5, Rps7-ps20, Plbd2, Dpys, Slc10a1, Prodh2, Lcat, Irf9, Ces1c, Fcgrt, Atp1b1, Oas1k, Vkorc1, Dennd5a, Nit2, Ccl22, Aox1, Apoe, Hrg, Selenof,
Farsb, LOC100910973, Mal2, Txnip, C1qc, Mpst, C2, Nop10, Itih3, Dmgdh, Bcas2, Optn, Ada, Pck1, Cd74, Hsd17b10, Slc3a2, Tagln2, Tmem223, Rpl35a, Psmd3, Raly, RT1-Da, Rpsa, Lamtor2,
Stradb, Araf, Fbp1, Exosc4, Nr0b2, Ndufs6, Cib1, Tmcc2, Aldh6a1, LOC366772, Tmbim6, C5h1orf210, Kynu, Ace, Apoa2, Dynll1, Eln, Cox5a, Sdf4, Gclm, Cyp2c22, Acss2, Tmem150a, Ephx1, Cyp7a1,
Nr1h4, Gchfr, Cyp4f6, Tmem53, Amacr, Bsg, Cenpi, Plau, Hacl1, Glul, Cope, Ppm1a, Gsap, Oaf, Tyrobp, Fads2, Herpud1, Sc5d, Tgoln2, Serpina10, Pdlim1, Golga7, Higd2a, Rpl29, Ebpl,
Cib2, Trir, Paics, Rbis, Zfp36, Serpina3m, Pnrc1, Fabp7, Icam1, Stmp1, Cdh17, Vegfa, C1s, Rnase4, Lamtor4, Stbd1, Akap4, Gc, Btg2, Prap1, S100g, Ldhal1, Usp18, C4bpa, Atp5f1a,
Acsm2, Cxxc5, Cyp3a23-3a1, Fmo1, Rpl6, Lipc, Tars1, Gadd45gip1, Sult1e1, Ninj1, G6pc1, Insig2, Klkb1, Hadh, Ran, Cstb, Idi1, Comt, Ei24, Serpind1, Ndufs2, Tmem176a, Hao2, Use1, Apoa5,
Atp6v1f, Copz1, Fetub, Shmt2, Cpq, Ang, Tuba1b, Pop5, Rdh5, Pabir1, Fcna, Pemt, Clec4f, Rnls, Psmb4

Down-regulated or lower (285):
Rpl10a, Stat3, Uso1, Tmed7, Kmo, Tmem126a, Enpp2, Tst, Hsd17b2, Cxcl12, Slc7a9, Acadl, Sumo3, Cp, Acox2, Acox1, Gck, Cmbl, Azgp1, Slc25a30, Nlgn2, Ubl3, Ndufb8, Acsl4, Slc38a3,
Ip6k1, Pnp, Cox7b, Lman1, Ddc, Tmem14c, Nudt21, Cd302, Pitpnb, Sult2a1, Kcna2, Selenop, Atp5pb, C18h18orf32, Mat1a, Cpeb4, Ppa1, Cebpa, Adhfe1, Ndufb5, Csrp1, Fabp1, Nop9, Pfkfb1, Glod5,
Rps15, Mtarc1, Sypl1, Ddx6, Abcc2, Ndufa5, Mcee, Smad5, Vps51, Reep6, Lamp1, Mrpl16, Ldha, Degs1, Lias, CES5, Gfm1, Atp6v0b, Pmpca, Mrps7, Ahcy, Chchd3, F5, Upb1, Akr1d1,
Acp2, Rpl12, Papss2, Nqo1, Nit1, Dpyd, Tollip, Mgmt, Fbxw5, Atp5mc2, Arl6ip5, Ephx2, RGD1561181, Akr1c14, P4hb, Sptbn1, Polg2, Rab5if, Aspg, Apoc1, Arpc1a, Ibsp, Kgd4, Acy1, Slc38a2,
Mrps24, Macroh2a1, Dus1l, Nupr1, Alb, Tat, Sds, Osbpl9, Snw1, Ube2b, Trnt1, Ca3, Tubb4b, Pdia4, Retsat, Pnpla2, Inhbe, Gsta3, Pgk1, Zfp354a, Acadvl, Pigr, Acsl1, Fahd2a, Tmem135,
Srd5a1, Acads, Nr1h3, Ghdc, Ssr1, Tcp1, Msmo1, Ttn, Map2k5, Psma5, Nfe2l2, Cyp3a18, Sdhb, Gbe1, Asic3, Eif5, Cyp1a2, Cisd1, Pgrmc1, Lrp1, Napa, Atp5f1c, Rps11, Puf60, Sf3b2,
Anp32a, Psma4, Mfsd2a, Acadm, Cdo1, Ugp2, Haao, Sult1a1, Psmg1, Atp5mc3, Slc25a10, Klf9, Rpl32, Hoga1, Dusp2, Cavin3, Hmga2, Bnip1, Stmn1, Sert1, Pdia3, LOC100125365, Nedd8, Adra2b, Serf2,
Cnppd1, Pgap6, Rbp1, Rrp7a, Alcam, Tfam, Eif2s1, Cul3, Esd, Cyp2f4, Ammecr1l, Serpina3n, Fkbp11, Abcb11, Perp, Slco2b1, Cnot8, Rcl1, Pts, Csad, Irf2bpl, Pah, Acly, Hmgcr, Tacr1,
Baat, Hprt1, Furin, Plcg1, Isca2, Pklr, Akr7a3, Tbca, Cpb2, Ak2, Mrpl10, Tpt1, Ubqln1, Rpl21, Pon1, Serping1, Enpep, Katnbl1, Churc1, Hsd17b6, Rbbp7, Rps17, Plpp3, Serp1, Cdc50a,
Mtarc2, Pecr, Banf1, C13h1orf115, Clp1, Gda, Adh1c, Tmem256, Slc22a18, Aadac, Rbm8a, Mrfap1, Dlat, Pttg1ip, HSD3B, Uxt, Bckdhb, Dnajc15, Avpr1a, Ola1, Aldh3a2, Hspe1, Cops9, Hnrnpa1, Uox,
Ccdc47, Ftcd, Creg1, Dnajc3, Slc37a4, Clk4, Gstt3, Hadhb, Selenow, Rps6, LOC120101643, Stac3, Atp5mc1, Gsta2, Aifm1, Adora3, Eef1b2, Gnmt, Babam2, Dpp4, Canx, Psmb3, Snx5, Hspa5, Phb2,
Mtch2, Tomm22, Enpp3, Adipor2, Mrpl28, Cmc1, Vdac2, Cdh1, Sdf2l1, Hnrnpm
